KI-16425
Homo sapiens, Enrichr library LINCS L1000 Chem Pert Consensus Sigs

Set type: genes differentially expressed after treatment with a drug or compound
Resource: https://maayanlab.cloud/sigcom-lincs/#/Download

Up-regulated or higher (249):
ACACB, ACSL5, ACTA2, ADAM10, ADGRL2, ADIPOQ, ADIRF, ADO, AEBP1, AGR2, AHNAK, AHNAK2, AKR1B10, AKR1C1, AKR1C2, ALCAM, ALDH3A1, AMACR, AMIGO2, AOC3, AOPEP, APOC1, APPBP2, AREG, ASPN,
ATP10D, ATP8A1, ATP8B1, AUTS2, BEX1, BNC2, BPIFA1, BTG2, C7, CADM1, CALCA, CARHSP1, CCL4, CCNB2, CCNE2, CD99, CDC42, CDH11, CEACAM5, CEACAM6, CENPE, CEP57, CES1, CGRRF1, CHMP4A,
CHST15, CHSY1, CILP, CIT, CLEC2B, CLIC4, COL10A1, COL15A1, COL5A1, COLEC12, COMP, COX7A1, CPE, CRYBG3, CSTA, CYP4B1, DACT1, DCPH1, DHCR24, DIAPH2, DMTF1, DPT, DPYSL3, E2F8, EGR3,
EIF1AY, ELP1, EMP2, ENGASE, EPS8, EREG, ESRP2, EVL, FABP4, FABP5, FAM111A, FAM174B, FAP, FGF13, FKBP10, FMOD, FN1, GALNT6, GLI2, GLUL, GOLGA8A, GPATCH8, GPC3, GPNMB, GREB1,
HMGB3, HOPX, HOXA5, HOXC4, HOXC6, HSBP1, HSD17B4, ID2, ID3, IFI16, IGF1, IGFBP5, IL1R1, IRS1, ISLR, JRKL, KCNN2, KCTD12, KDM5D, KIF23, KRT13, KYNU, L1TD1, LAMA4, LAMP3,
LAMP5, LDB2, LIPA, LOXL1, LPCAT1, LPIN1, LPXN, LTBP1, LUM, LXN, LYZ, MAF, MAFB, MARCKS, MDFIC, MECOM, MEIS1, MFAP4, MGP, MICA, MMP11, MPZL2, MRE11, MSMB, MTREX,
MX1, NAGK, NAT1, NDN, NDNF, NOTCH2NLA, NPY, NPY1R, NR2F2, NR4A1, NRP1, OLFM1, OPN3, P2RY14, PAEP, PALMD, PCDH9, PEG3, PLN, PLPP1, PLXNC1, PMEPA1, PNN, PPP1R13B, PPP2R3C,
PRDX2, PRKCQ, PRKD3, PRRX1, PSCA, PTCH1, PTPRN2, PURA, PYCARD, RABGAP1, RARRES2, RASSF2, REXO2, RGCC, RGL1, RGS5, ROBO1, RPS4Y1, RREB1, S100A7, SELENOP, SERPINB2, SERPINF1, SFRP1, SFRP4,
SFTPA2, SHCBP1, SKAP2, SLC27A3, SLC35E2B, SLC43A3, SPARC, SPARCL1, SPINK1, SPON2, SPRR3, SRPX2, STEAP1, TACSTD2, TAF1D, TCN1, TFF1, TFF3, TGFBR3, THBD, THBS2, THBS4, TIA1, TIMP3, TLR4,
TM7SF2, TMEM243, TMEM45A, TOX3, TPBG, TRIM22, TRMT13, TSPAN8, TSPYL5, UBL5, USP7, VIM, VPS28, VPS35, WASHC4, WDR6, WIPF1, ZBED5, ZCCHC14, ZFC3H1, ZNF217, ZNF266, ZNF395, ZW10

Down-regulated or lower (246):
UTP14A, DLX2, RPN2, NPDC1, STAB1, PCBP2, CDH18, GLB1L, WWC1, CLU, LAP3, MAPKAPK3, TNFRSF12A, LY75, CRYAB, GDF15, HSPA9, FOLR1, DDAH1, MLC1, SERPINE1, FEZ1, KAZN, FABP7, PGGHG,
GSTM3, TGFA, SIGIRR, KLF11, IL17RB, ZIC1, PDE8B, DIRAS2, ARHGEF3, CDA, ITPRID2, CPNE1, CX3CL1, RCAN1, CYBRD1, MFAP3L, NDRG3, MT1F, MAGEA12, IL6, PIH1D1, KLHL21, MT1E, CSRP1, IER5,
MAGEA4, MAMLD1, BMP2, AMOTL2, CTH, CLDN4, GTF3A, FBXO11, HBD, SORBS3, TPD52, CKB, KRT18, CEBPG, SPINT2, KCNJ16, PPA1, SIRT3, CCNI, TCF7L2, RRAGD, NTRK2, ATP1B3, HERPUD1, POLR2I,
MICU1, PYCR1, LAMP1, CHD7, ACTN1, SOX9, RRAS, DDIT4, TRIB3, GPM6A, TPM1, GCLM, COG2, HMOX1, TNNT1, ALB, TGM2, MICAL2, PUF60, AOC1, VEGFA, GNAS, CCDC86, FAM110B, CCN1,
IKZF1, ABCA2, HHEX, PEG10, ATF4, CAPNS1, PPP1R15A, APOBEC3B, MT1X, ST18, QPRT, RAB29, GLUD1, KLF9, ATP6V0E2, FTH1, JAG1, PNMA2, CHI3L1, SLC26A3, NES, FOSL1, COTL1, PLSCR3, CDKN1A,
SERTAD2, OGFOD3, FSD1, DDIT3, ANPEP, PPP2R5E, HMGA1, CHAC1, IGF2BP3, SCAND1, PROM1, F12, ETHE1, SDC3, YBX3, PLEKHB1, PLPP3, ARL4A, CHST11, BBOF1, TRIP6, TYMP, PHGDH, SERHL2, PRAME,
SORBS2, HOXB6, CALML5, TM4SF1, TNFRSF10B, RASSF4, RABGAP1L, GPM6B, MMP7, RHOC, CYBA, TCTA, L1CAM, CXCL13, ASNS, PLXND1, TRAPPC3, ENOPH1, MT1G, MET, SOX10, PLK2, SHB, DCLK1, RNF128,
COL9A2, EIF2S3, FAM107A, VTCN1, GFAP, SLC2A5, PTP4A2, FLNB, IL6ST, EFHD1, ASAP2, RELB, SCRIB, DSTN, ENTPD1, SLC7A1, ADD3, PDLIM1, IRS2, PLAAT4, IFIT2, CBS, NR1D2, DENND5A, MXI1,
BPGM, TSPAN4, OLFM4, EIF2S2, PLAUR, NOTCH1, IL32, C1QL1, BCL2L1, STK26, PHLDA2, MAGEA6, RND3, SCN3A, KRT17, GRIA2, HAMP, CORO1B, SLC2A1, MAGEA3, CD70, TMEM183A, SUPV3L1, KRT23, COCH,
GABRP, NELL2, CHRNA1, MAPRE1, MAN1C1, FXYD5, MT2A, CSRP2, DNAJC6, RHOF, ELMO1, NLGN1, GADD45A, PRSS21, MT1HL1, SCRG1, PTP4A1, ACTN4, OPRPN, NDFIP1, MT1H
